Gene set: NR4A2 knockdown 96h HA1E
Species: Homo sapiens
Database: Enrichr library L1000 Kinase and GPCR Perturbations
Set type: genes differentially expressed after knockdown, knockout, mutation or overexpression of the named gene
Resource: https://clue.io/

Up-regulated or higher (300):
A4GNT, ABITRAM, ACTR5, ACVR1, ADAM18, ADAMTS7, ADGRE1, ADGRV1, ADTRP, AGGF1, AKAP17A, AP4M1, APC2, APOC4, ARHGEF38, ASCL1, ASIC4, ATP8B3, B3GALT5, BAIAP2L2, BCL2, BICDL1, BMP15, BRS3, BTAF1,
CAAP1, CACNA1B, CACNG5, CADPS, CALY, CARTPT, CASP5, CAV3, CCDC181, CCDC51, CCL24, CD163, CEACAM3, CEBPA, CEND1, CEP55, CETN3, CFAP46, CHAD, CHGA, CHRNA4, CHRNB3, CHRNE, CLDN14, CLDN17,
CLOCK, CNOT4, CNTRL, COL4A3, COPS7A, COQ8B, CPS1-IT1, CRYBA2, CYP2B6, CYSLTR2, DDX4, DHX32, DHX34, DKK2, DLGAP2, DLGAP4, DLL3, DLST, DOCK2, DOK2, DRC11, DSCR4, DSTNP2, DUX4L8, E2F5,
EDA, EDA2R, ELAC1, ELOA2, ELP6, ENTREP2, EPN1, ERG, ERN2, EVPL, EVX1, EXD3, EXTL1, F10, FAM131A, FAM215A, FBXO2, FBXW10B, FETUB, FGF20, FOXE3, FRMD4B, FUT2, FUZ, GAD2,
GART, GFM1, GIPR, GLA, GOLGA1, GP5, GPR135, GPT, H2AC4, H2AP, H2BC3, H4C1, H4C7, HAPLN1, HAS2, HBEGF, HCG4B, HCG9, HES2, HIF1AN, HLA-DRB4, HNF1A, HPS6, HPSE2, HR44,
HRH2, IFNA1, IFNA14, IFNA21, IKZF1, IL1RN, IL3, ING4, INSL6, INVS, JAK3, KCNB2, KCNH6, KCNIP2, KCNK13, KCNMB2, KHDC4, KIAA1654, KLF17P1, KLHL18, KLHL35, KRI1, KRT33B, KRT35, KRT36,
KRTAP1-1, KRTAP1-3, KRTAP2-4, LCOR, LILRA2, LOC220077, LOC390940, LOC440792, MAPK8, MC5R, MCM10, MGAT5, MGC2889, MIP, MKRN7P, MPP1, MRM1, MTF1, MTMR14, MUC1, MYBPC3, MYO5A, MYOF, N4BP2L2-IT2, NDUFAF7,
NECTIN1, NEUROD4, NFIC, NOL10, NPR3, NR4A1, NTF3, NUP88, OAS1, ODAD2, OLIG2, OPN1SW, OR1E1, OR1G1, OR2H1, OR2H2, OR3A2, OTULINL, P2RX2, PADI1, PCDH11X, PCDH11Y, PCDHA3, PDC, PDPR,
PEG3, PGLYRP4, PHLDB1, PIWIL2, PKD2L2, PLCB2, PMS2P4, PNPLA2, POM121L2, POU1F1, PPBPP2, PRDM16, PRKCE, PRPF31, PRPS1L1, PSG9, PSMB8, PTGIR, PVT1, PYY2, QTGAL, RAB3GAP1, RAC2, RARB, RASAL2,
RAX, RBM17, RBMXL2, RECQL5, REPS1, RGS12, RHBDD3, RIMS2, RMC1, RNASEL, RNF17, RPS2P45, RPS6, RRP9, RS1, RSL24D1, SERPINB8, SHH, SLC22A17, SLC25A16, SLC25A30, SLC26A1, SLC66A1, SMG7-AS1, SMR3A,
SNCAIP, SNX15, SOX18, SPACA1, SPAG11A, SPATA2L, SPINT1, SPINT3, SPRY4, SQLE, ST13, ST14, STAP2, SYT13, TAAR5, TACR1, TAF2, TAF7L, TANC2, TBX6, TCF20, TCP10L, TEX41, THRA, TIMM44,
TIMP2, TMPRSS6, TPX2, TRIM10, TSKS, TSPY1, TTLL5, TUBA3C, TUBA3D, UBE2D3, URB1, USP29, VPS13C, WSCD2, YY2, ZC3H7B, ZC4H2, ZCCHC4, ZFHX2, ZFP36L2, ZNF219, ZNF23, ZNF345, ZNF430, ZNF480

Down-regulated or lower (300):
ABHD8, ADAM10, AKAP5, AMBN, ANAPC5, ANKRA2, ANKZF1, AOC2, AP2S1, APOBEC3C, ARHGEF26, ARL15, ASMT, ASPA, ATP6V0A1, AVL9, AVP, BACE1, BAP1, BCL7A, BMP8B, BRD2, BTC, BTD, BTN2A2,
BZW2, C10orf88, CACNA2D1, CACNB2, CASKIN2, CBX3, CCN2, CCSER2, CD96, CDC14B, CDC7, CDCA3, CDK8, CDKAL1, CDYL, CEMIP2, CENPO, CEP350, CGGBP1, CHST12, CHUK, CKAP4, CLSTN3, CMA1, CNKSR1,
CNTLN, COL4A6, COQ3, COQ7, COX15, CPLX2, CPNE6, CRTAM, CRY2, CSTPP1, CTF1, CUTA, CXCR3, CYFIP2, CYP2C9, DARS2, DCAKD, DLG4, DNASE1L2, DPF2, DRD4, DYRK1B, DZIP3, EEF1E1, EFCAB6,
EGLN1, EHMT2, EIF5A2, ELF3, ELL2, ELOVL1, ELOVL2, ENDOG, EPS15, ERC1, ETF1, EXOC2, EYA3, FAIM2, FASLG, FAT1, FBLN1, FBXL8, FBXO9, FNDC8, FOXD3, FOXN1, FXR1, FZD2, GABRA6,
GADD45A, GALC, GALNT11, GAMT, GARRE1, GAS7, GGTLC2, GLE1, GNG12, GNGT1, GPATCH1, GPATCH4, GRK4, GTF2E1, H1-6, H2AC13, H2AC6, H3C7, HADHB, HDHD3, HGD, HGFAC, HIF3A, HIP1, HMG20A,
HMGB1, HMGXB3, HTR1D, IGF1R, IKZF4, IL1RAPL1, INTS15, INTS6, IPO8, IQSEC1, JCHAIN, JPH2, KAT8, KCNC2, KCNJ4, KDM4C, KIAA0040, KIF5A, KLHL27, KLHL4, KLRD1, KPNA6, LBR, LEMD3, LGALS13,
LGI2, LIM2, LOC100128640, LOC100131298, LORICRIN, LPA, LPCAT4, LYN, MAFB, MAP2K5, MAP6D1, MARCKSL1, MBP, MCM3, MDC1, MED16, MED21, MED7, MEX3D, MFAP3, MFAP5, MIA3, MKS1, MNX1, MON2,
MRPL28, MTA1, MTHFSD, MUSK, MXD4, MYO1B, NAGLU, NAT2, NCKAP1, NCOA4, NDUFA9, NDUFS7, NEK1, NHEJ1, NOX5, NPAS1, NPHP1, NPY2R, NRF1, NUP43, OSBPL2, PACC1, PAFAH1B2, PEF1, PFN1,
PHLDA2, PIK3C2G, PIN1P1, PKP4, PLEKHH3, PMS2P3, PNPO, POLR1G, POU6F1, PPARD, PPIB, PPP2R5B, PRAF2, PRDM13, PREP, PRKAR1B, PTCH1, PYGM, RAB1B, RECK, REX1BD, RFPL2, RNF123, RNF2, RNF216,
RNPEPL1, RSRC1, RUNX2, RWDD3, RXFP3, SBF1, SCGB1D2, SENP5, SEPHS1, SHBG, SIGMAR1, SKA1, SKP2, SLC25A42, SLC45A2, SLC7A5, SLC9A1, SMARCD1, SMIM14, SMIM7, SNAP91, SNAPC3, SOCS3, SP140, SPAG7,
SPATA2, SPEN, SSR1, SSR2, SSTR1, ST8SIA5, STAB2, SURF2, SYNGR2, TANK, TAOK2, THNSL2, THTPA, TIGD6, TIMELESS, TK2, TMEM121, TNKS, TNP1, TOMM20, TP53BP1, TPI1, TRAC, TRAV8-3, TRIM27,
TSPAN4, TSR1, TTC33, TUBA1A, TYMS, TYW2, UBAP1, UBE2C, UGT2B4, VENTXP1, VPREB1, VWA8, WDR59, YARS2, YBX3, ZBP1, ZMIZ2, ZNF227, ZNF3, ZNF358, ZNF609, ZNF668, ZNHIT1, ZNRD2, ZYX
